Gene set: CPC006 HA1E 6H-mln2238-10.0
Species: Homo sapiens
Database: Enrichr library LINCS L1000 Chem Pert
Set type: genes differentially expressed after treatment with a drug or compound
Resource: https://clue.io/

Up-regulated or higher (75):
- AASS (aminoadipate-semialdehyde synthase)
- ABAT (4-aminobutyrate aminotransferase)
- ABCA1 (ATP binding cassette subfamily A member 1)
- ABCA4 (ATP binding cassette subfamily A member 4)
- ADCY2 (adenylate cyclase 2)
- ADH5 (alcohol dehydrogenase 5 (class III), chi polypeptide)
- ALDH3A1 (aldehyde dehydrogenase 3 family member A1)
- ALDOB (aldolase, fructose-bisphosphate B)
- AMT (aminomethyltransferase)
- AMZ2 (archaelysin family metallopeptidase 2)
- AOX1 (aldehyde oxidase 1)
- AP2S1 (adaptor related protein complex 2 subunit sigma 1)
- ARHGEF6 (Rac/Cdc42 guanine nucleotide exchange factor 6)
- ARL6IP1 (ARL6 interacting reticulophagy regulator 1)
- AURKA (aurora kinase A)
- C11ORF48
- C2CD5 (C2 calcium dependent domain containing 5)
- C5 (complement C5)
- CASKIN2 (CASK interacting protein 2)
- CBFA2T2 (CBFA2/RUNX1 partner transcriptional co-repressor 2)
- CCL25 (C-C motif chemokine ligand 25)
- CDH3 (cadherin 3)
- CDHR1 (cadherin related family member 1)
- CEP104 (centrosomal protein 104)
- CEP76 (centrosomal protein 76)
- CLN3 (CLN3 lysosomal/endosomal transmembrane protein, battenin)
- DCUN1D4 (defective in cullin neddylation 1 domain containing 4)
- DICER1 (dicer 1, ribonuclease III)
- DNAJB4 (DnaJ heat shock protein family (Hsp40) member B4)
- DTL (denticleless E3 ubiquitin protein ligase adapter)
- DTNB (dystrobrevin beta)
- DVL1 (dishevelled segment polarity protein 1)
- ELF5 (E74 like ETS transcription factor 5)
- EMC7 (ER membrane protein complex subunit 7)
- EP300 (EP300 lysine acetyltransferase)
- EPHA3 (EPH receptor A3)
- EPOR (erythropoietin receptor)
- ERGIC3 (ERGIC and golgi 3)
- ERLIN1 (ER lipid raft associated 1)
- G6PC2 (glucose-6-phosphatase catalytic subunit 2)
- GNG5 (G protein subunit gamma 5)
- GRID2 (glutamate ionotropic receptor delta type subunit 2)
- GYS1 (glycogen synthase 1)
- HMG20B (high mobility group 20B)
- HNF4G (hepatocyte nuclear factor 4 gamma)
- HNRNPF (heterogeneous nuclear ribonucleoprotein F)
- HSP90B1 (heat shock protein 90 beta family member 1)
- HSPH1 (heat shock protein family H (Hsp110) member 1)
- IGHM (immunoglobulin heavy constant mu)
- KBTBD2 (kelch repeat and BTB domain containing 2)
- LARP1 (La ribonucleoprotein 1, translational regulator)
- LINC00115 (long independently transcribed non-coding RNA 115)
- MELK (maternal embryonic leucine zipper kinase)
- NMT1 (N-myristoyltransferase 1)
- NR0B1 (nuclear receptor subfamily 0 group B member 1)
- PAX4 (paired box 4)
- PLCE1 (phospholipase C epsilon 1)
- PMVK (phosphomevalonate kinase)
- PPP1CC (protein phosphatase 1 catalytic subunit gamma)
- PTK2B (protein tyrosine kinase 2 beta)
- PTMA (prothymosin alpha)
- RAP2A (RAP2A, member of RAS oncogene family)
- RBM15B (RNA binding motif protein 15B)
- SIGLEC8 (sialic acid binding Ig like lectin 8)
- SMC1A (structural maintenance of chromosomes 1A)
- SPICE1 (spindle and centriole associated protein 1)
- SYNGR3 (synaptogyrin 3)
- TLR5 (toll like receptor 5)
- TMEM258 (transmembrane protein 258)
- TRIM13 (tripartite motif containing 13)
- TSKU (tsukushi, small leucine rich proteoglycan)
- UBE2C (ubiquitin conjugating enzyme E2 C)
- UBQLN2 (ubiquilin 2)
- ZNF33B (zinc finger protein 33B)
- ZNF586 (zinc finger protein 586)

Down-regulated or lower (65):
AGK, AGXT, AICDA, APRT, ARL1, ARL3, ARSL, ATP2B1, ATP6V0E1, ATP8B2, ATRN, B3GALT2, BCL6, CA14, CBX8, CCDC33, CCDC40, CD3E, CD7, CDK5RAP3, CDKN2D, CFAP68, CHD7, CHIC2, CLINT1,
CMA1, CNOT4, COPB2, COPS8, COX5A, CSNK2A1, CSPG4, CTNNA1, CYLD, CYP2C9, DCAF7, DCP1A, DOCK6, DPY19L2P2, DUSP4, EFNA4, EIF1, ELK1, EVA1B, EYA2, GMFB, GNPDA1, GRIN1, GZMK, HEBP1,
IFT122, ITIH4, KIFBP, KNG1, MAP4K4, NR1H2, PIK3C2B, PSMG1, RAB4A, RNPS1, SLF2, TEP1, TUBB6, ZNF821, ZNF83
